CPC001 HA1E 6H-sb 225002-10.0
Homo sapiens, Enrichr library LINCS L1000 Chem Pert

Set type: genes differentially expressed after treatment with a drug or compound
Resource: https://clue.io/

Up-regulated or higher (69):
AAGAB, ADAM17, AHNAK, AKR1B1, AKR1C3, ANKRA2, ANP32A, AP1M2, APBA1, AQP1, ARHGAP25, ARIH1, ASXL2, ATG12, ATG9A, ATP2B2, ATP9A, BET1, BMP10, BMP7, CACNG4, CACNG5, CAPZA2, CAV1, CCHCR1,
CCL18, CENPS, CEP135, CETN2, CLDN15, CLEC4M, CNPPD1, COL18A1, COL19A1, COPZ2, CREB3L1, CSNK1A1, CYP51A1, DIMT1, DMP1, DMWD, DNASE1L1, EHD1, EZH2, FBP2, FOXF1, GNAS, GNL3L, GOLPH3, HEBP1,
HLA-DMA, HLTF, HNRNPAB, HNRNPH2, INF2, ING1, KCTD5, KDSR, LHCGR, PAPPA2, PDIA3, PGAM1, RASGRP2, RGS2, RPS6KB1, SLC14A2, SYK, SZRD1, TSKU

Down-regulated or lower (51):
- ABAT (4-aminobutyrate aminotransferase)
- ABCE1 (ATP binding cassette subfamily E member 1)
- ACO2 (aconitase 2)
- API5 (apoptosis inhibitor 5)
- APIP (APAF1 interacting protein)
- ATP2A3 (ATPase sarcoplasmic/endoplasmic reticulum Ca2+ transporting 3)
- CASKIN2 (CASK interacting protein 2)
- CCKAR (cholecystokinin A receptor)
- CEP97 (centrosomal protein 97)
- CMAS (cytidine monophosphate N-acetylneuraminic acid synthetase)
- CRBN (cereblon)
- CREB1 (cAMP responsive element binding protein 1)
- CXXC1 (CXXC finger protein 1)
- CYP2A7P1 (cytochrome P450 family 2 subfamily A member 7 pseudogene 1)
- EP300 (EP300 lysine acetyltransferase)
- ERG28 (ergosterol biosynthesis 28 homolog)
- ERGIC3 (ERGIC and golgi 3)
- FASTKD1 (FASTK mitochondrial RNA regulator 1)
- FBXO7 (F-box protein 7)
- GAL (galanin and GMAP prepropeptide)
- GMNN (geminin DNA replication inhibitor)
- HIPK1 (homeodomain interacting protein kinase 1)
- HSPG2 (heparan sulfate proteoglycan 2)
- HUNK (hormonally up-regulated Neu-associated kinase)
- HUS1 (HUS1 checkpoint clamp component)
- ID4 (inhibitor of DNA binding 4)
- IER3IP1 (immediate early response 3 interacting protein 1)
- IGF1R (insulin like growth factor 1 receptor)
- IL22RA1 (interleukin 22 receptor subunit alpha 1)
- JMJD7 (jumonji domain containing 7)
- KCNK5 (potassium two pore domain channel subfamily K member 5)
- KLHL20 (kelch like family member 20)
- KNG1 (kininogen 1)
- LYST (lysosomal trafficking regulator)
- MAPKAPK2 (MAPK activated protein kinase 2)
- NAV2 (neuron navigator 2)
- NOTCH1 (notch receptor 1)
- NPR2 (natriuretic peptide receptor 2)
- NPR3 (natriuretic peptide receptor 3)
- NR3C1 (nuclear receptor subfamily 3 group C member 1)
- NRIP2 (nuclear receptor interacting protein 2)
- NRIP3 (nuclear receptor interacting protein 3)
- NUS1P3 (NUS1 pseudogene 3)
- OR10J1 (olfactory receptor family 10 subfamily J member 1)
- OXA1L (OXA1L mitochondrial inner membrane insertase)
- PPFIBP2 (PPFIB scaffold protein 2)
- PPIA (peptidylprolyl isomerase A)
- PTPRF (protein tyrosine phosphatase receptor type F)
- RECK (reversion inducing cysteine rich protein with kazal motifs)
- SYNRG (synergin gamma)
- TP53BP1 (tumor protein p53 binding protein 1)
